Gene list: Tirabrutinib (hydrochloride)_NCI-H2030
Species: Homo sapiens
Database: Harmonizome dataset Tahoe Therapeutics Tahoe 100M Perturbation Atlas
Description: Tirabrutinib (hydrochloride) perturbation in NCI-H2030 cell line (Tahoe Therapeutics)
Set type: drug perturbation
Association: gene-drug perturbation associations by differential expression of gene following drug perturbation
Measurement: gene expression by RNA-seq

Increased expression (100):
- FTH1 (ferritin heavy chain 1)
- MT2A (metallothionein 2A)
- ERO1A (endoplasmic reticulum oxidoreductase 1 alpha)
- HSP90AB1 (heat shock protein 90 alpha family class B member 1)
- EEF2 (eukaryotic translation elongation factor 2)
- EIF1 (eukaryotic translation initiation factor 1)
- SOD2 (superoxide dismutase 2)
- NFKBIA (NFKB inhibitor alpha)
- ZFAND3 (zinc finger AN1-type containing 3)
- NAMPT (nicotinamide phosphoribosyltransferase)
- YBX1 (Y-box binding protein 1)
- PPP1R15A (protein phosphatase 1 regulatory subunit 15A)
- BHLHE40 (basic helix-loop-helix family member e40)
- RPS12 (ribosomal protein S12)
- HNRNPU (heterogeneous nuclear ribonucleoprotein U)
- TRA2A (transformer 2 alpha homolog)
- RBM25 (RNA binding motif protein 25)
- ZNF292 (zinc finger protein 292)
- MYH9 (myosin heavy chain 9)
- FAM168A (family with sequence similarity 168 member A)
- NPM1 (nucleophosmin 1)
- PLOD2 (procollagen-lysine,2-oxoglutarate 5-dioxygenase 2)
- FXR1 (FMR1 autosomal homolog 1)
- TFPI2 (tissue factor pathway inhibitor 2)
- SLC38A1 (solute carrier family 38 member 1)
- DENND4A (DENN domain containing 4A)
- KMT2E (lysine methyltransferase 2E (inactive))
- CALR (calreticulin)
- B2M (beta-2-microglobulin)
- RPS6 (ribosomal protein S6)
- TFG (trafficking from ER to golgi regulator)
- MACF1 (microtubule actin crosslinking factor 1)
- JAK1 (Janus kinase 1)
- YWHAZ (tyrosine 3-monooxygenase/tryptophan 5-monooxygenase activation protein zeta)
- PSMD14 (proteasome 26S subunit, non-ATPase 14)
- HSP90B1 (heat shock protein 90 beta family member 1)
- FOSB (FosB proto-oncogene, AP-1 transcription factor subunit)
- SLC2A3 (solute carrier family 2 member 3)
- NUP58 (nucleoporin 58)
- RNF145 (ring finger protein 145)
- RPL19 (ribosomal protein L19)
- TPM3 (tropomyosin 3)
- CCNL1 (cyclin L1)
- HSPA8 (heat shock protein family A (Hsp70) member 8)
- HLA-B (major histocompatibility complex, class I, B)
- CALM2 (calmodulin 2)
- HNRNPA1 (heterogeneous nuclear ribonucleoprotein A1)
- IL6 (interleukin 6)
- ANXA1 (annexin A1)
- NAP1L1 (nucleosome assembly protein 1 like 1)
- OSBPL9 (oxysterol binding protein like 9)
- SFTPA2 (surfactant protein A2)
- HLA-A (major histocompatibility complex, class I, A)
- IER3 (immediate early response 3)
- UPP1 (uridine phosphorylase 1)
- NOP58 (NOP58 ribonucleoprotein)
- YBX3 (Y-box binding protein 3)
- FOS (Fos proto-oncogene, AP-1 transcription factor subunit)
- DNAJC5 (DnaJ heat shock protein family (Hsp40) member C5)
- TAF15 (TATA-box binding protein associated factor 15)
- PDIA3 (protein disulfide isomerase family A member 3)
- CTNNB1 (catenin beta 1)
- PLEC (plectin)
- RBM39 (RNA binding motif protein 39)
- EIF4A3 (eukaryotic translation initiation factor 4A3)
- PRPF40A (pre-mRNA processing factor 40A)
- CALU (calumenin)
- ADAM17 (ADAM metallopeptidase domain 17)
- HSPA9 (heat shock protein family A (Hsp70) member 9)
- USP3 (ubiquitin specific peptidase 3)
- OLA1 (Obg like ATPase 1)
- FLNA (filamin A)
- MLF1 (myeloid leukemia factor 1)
- RPL11 (ribosomal protein L11)
- PDIA6 (protein disulfide isomerase family A member 6)
- HNRNPM (heterogeneous nuclear ribonucleoprotein M)
- EZR (ezrin)
- RPL37A (ribosomal protein L37a)
- APLP2 (amyloid beta precursor like protein 2)
- WDR43 (WD repeat domain 43)
- OPTN (optineurin)
- RPS2 (ribosomal protein S2)
- MAP4K5 (mitogen-activated protein kinase kinase kinase kinase 5)
- CXCL1 (C-X-C motif chemokine ligand 1)
- RPLP1 (ribosomal protein lateral stalk subunit P1)
- BCLAF1 (BCL2 associated transcription factor 1)
- ADM (adrenomedullin)
- SPTBN1 (spectrin beta, non-erythrocytic 1)
- RPL13A (ribosomal protein L13a)
- HSPA5 (heat shock protein family A (Hsp70) member 5)
- PNN (pinin, desmosome associated protein)
- GOLGA4 (golgin A4)
- DNAJC3 (DnaJ heat shock protein family (Hsp40) member C3)
- CLU (clusterin)
- PNISR (PNN interacting serine and arginine rich protein)
- PAPOLA (poly(A) polymerase alpha)
- DHX9 (DExH-box helicase 9)
- RPL17-C18orf32 (RPL17-C18orf32 readthrough)
- DDIT4 (DNA damage inducible transcript 4)
- RSRP1 (arginine and serine rich protein 1)

Decreased expression (100):
GAPDH PM20D1 TXNRD1 ROBO2 GRAMD1B THSD4 SLC38A2 VIM CMIP TMSB10 BICC1 PDE4D HDAC9 ERBIN HSP90AA1 UTRN SRGAP1 UBASH3B DOCK4 BASP1 SVIL RERE PITPNC1 LANCL1 MAML3
LDHA GPRC5A DOCK5 ACTG1 CRIM1 EFNA5 MTHFD1L SIPA1L1 CITED2 MBNL1 NEGR1 ZBTB20 ERRFI1 KCNQ5 TTC28 ARHGEF28 TBC1D8 STC1 KYNU GLIS3 SPIDR SLC35F3 TRIO PLS3 VPS13B
ASAP1 TBC1D5 CSGALNACT1 PAWR S100A6 NEDD4L NQO1 AHR CHD9 IGF2 SHANK2 LPP RAD51B NFAT5 EGR1 NCEH1 EHBP1 PABPC1 BABAM2 AK1 SMOC1 RHOA PRR16 ECT2 ACACA
ARHGAP29 RASAL2 ZFHX3 PARD3 MAP3K5 CNKSR3 DDAH1 ANKRD17 VCL RPTOR ASH1L IGF2BP3 ARPC2 SYNE2 NTN4 BCAR3 PTPRG SEMA3A USP34 EIF4G3 EYA4 ZMYND8 SMAD2 FOXP1 EGFR
